Gene list: LJP006 HA1E 24H-geldanamycin-0.37
Species: Homo sapiens
Database: Enrichr library LINCS L1000 Chem Pert
Set type: genes differentially expressed after treatment with a drug or compound
Resource: https://clue.io/

Up-regulated or higher (90):
- A2M (alpha-2-macroglobulin)
- AGAP1 (ArfGAP with GTPase domain, ankyrin repeat and PH domain 1)
- AGR2 (anterior gradient 2, protein disulphide isomerase family member)
- ASS1 (argininosuccinate synthase 1)
- ATP9A (ATPase phospholipid transporting 9A)
- AURKA (aurora kinase A)
- BMP4 (bone morphogenetic protein 4)
- CCDC28A (coiled-coil domain containing 28A)
- CCNA1 (cyclin A1)
- CCNG1 (cyclin G1)
- CD14 (CD14 molecule)
- CD163 (CD163 molecule)
- CDK19 (cyclin dependent kinase 19)
- CEBPD (CCAAT enhancer binding protein delta)
- CENPE (centromere protein E)
- CITED2 (Cbp/p300 interacting transactivator with ED-rich tail 2)
- COBL (cordon-bleu WH2 repeat protein)
- COL3A1 (collagen type III alpha 1 chain)
- CXCL13 (C-X-C motif chemokine ligand 13)
- CXCR4 (C-X-C motif chemokine receptor 4)
- DDX3Y (DEAD-box helicase 3 Y-linked)
- DPP4 (dipeptidyl peptidase 4)
- DRC9 (dynein regulatory complex subunit 9)
- ECHDC2 (enoyl-CoA hydratase domain containing 2)
- EIF4B (eukaryotic translation initiation factor 4B)
- ENPP2 (ectonucleotide pyrophosphatase/phosphodiesterase 2)
- EPCAM (epithelial cell adhesion molecule)
- FCGBP (Fc gamma binding protein)
- FGFR2 (fibroblast growth factor receptor 2)
- FPR1 (formyl peptide receptor 1)
- FRY (FRY microtubule binding protein)
- FXR1 (FMR1 autosomal homolog 1)
- GABRP (gamma-aminobutyric acid type A receptor subunit pi)
- GLUL (glutamate-ammonia ligase)
- GOLGB1 (golgin B1)
- GPM6B (glycoprotein M6B)
- HMGB2 (high mobility group box 2)
- HSD17B11 (hydroxysteroid 17-beta dehydrogenase 11)
- HSP90B1 (heat shock protein 90 beta family member 1)
- HSPA1A (heat shock protein family A (Hsp70) member 1A)
- HSPA6 (heat shock protein family A (Hsp70) member 6)
- HSPA8 (heat shock protein family A (Hsp70) member 8)
- HSPH1 (heat shock protein family H (Hsp110) member 1)
- IGHMBP2 (immunoglobulin mu DNA binding protein 2)
- IL1B (interleukin 1 beta)
- IL1R2 (interleukin 1 receptor type 2)
- ITFG1 (integrin alpha FG-GAP repeat containing 1)
- KCNJ2 (potassium inwardly rectifying channel subfamily J member 2)
- KDM5D (lysine demethylase 5D)
- KIF20A (kinesin family member 20A)
- LETMD1 (LETM1 domain containing 1)
- LITAF (lipopolysaccharide induced TNF factor)
- LRRC1 (leucine rich repeat containing 1)
- LTA4H (leukotriene A4 hydrolase)
- LTF (lactotransferrin)
- MAOA (monoamine oxidase A)
- MMP9 (matrix metallopeptidase 9)
- MYO5C (myosin VC)
- MYO6 (myosin VI)
- NELL2 (neural EGFL like 2)
- NISCH (nischarin)
- NME5 (NME/NM23 family member 5)
- NNT (nicotinamide nucleotide transhydrogenase)
- NOP53 (NOP53 ribosome biogenesis factor)
- NUSAP1 (nucleolar and spindle associated protein 1)
- P3H2 (prolyl 3-hydroxylase 2)
- PAK4 (p21 (RAC1) activated kinase 4)
- PCP4 (Purkinje cell protein 4)
- PTK2B (protein tyrosine kinase 2 beta)
- PTOV1 (PTOV1 extended AT-hook containing adaptor protein)
- PTPRN2 (protein tyrosine phosphatase receptor type N2)
- RAD21 (RAD21 cohesin complex component)
- RGS1 (regulator of G protein signaling 1)
- RGS2 (regulator of G protein signaling 2)
- RPS5 (ribosomal protein S5)
- S100A8 (S100 calcium binding protein A8)
- SCNN1A (sodium channel epithelial 1 subunit alpha)
- SLC11A2 (solute carrier family 11 member 2)
- SLC12A7 (solute carrier family 12 member 7)
- SLC2A10 (solute carrier family 2 member 10)
- SLC2A3 (solute carrier family 2 member 3)
- SLC46A3 (solute carrier family 46 member 3)
- SLPI (secretory leukocyte peptidase inhibitor)
- SPINT2 (serine peptidase inhibitor, Kunitz type 2)
- SPR (sepiapterin reductase)
- TBC1D8 (TBC1 domain family member 8)
- TCTN1 (tectonic family member 1)
- WFDC2 (WAP four-disulfide core domain 2)
- WFS1 (wolframin ER transmembrane glycoprotein)
- ZSCAN18 (zinc finger and SCAN domain containing 18)

Down-regulated or lower (121):
ADAM12, ADGRG1, AHNAK2, AK4, AKAP12, ALB, ALCAM, ALDH1A3, AMIGO2, ANXA1, ASPN, ATP5MC1, AXL, BHLHE40, BNIP3, BZW1, C6orf62, CCR7, CD24, CDH2, COL14A1, COL1A1, COMP, CREB1, CRIP2,
CXCL12, CXCL14, CYP1B1, CYTH1, DPYSL3, DUSP22, ECM1, EGR1, EIF5A, ELK3, EMP1, EPHB2, FABP1, FABP5, FBN1, FOSL1, GADD45B, GAL, GFPT2, GGH, GLIPR1, GLS, GNAS, GRB10, GREM1,
HLA-DQA1, IER3, IGFBP3, IGHM, IL32, INHBA, INSIG1, ITGAV, JAG1, KHDRBS3, KLF10, KLF4, KLF6, KLF7, KRT10, LAPTM4B, LIF, LMCD1, LOX, MALL, MAP1B, MCL1, MFAP5, MOK, MT1X,
MTSS1, MYO1B, NOP16, PDGFC, PFKP, PHLDA1, PLAGL1, PLAT, PLAU, PMEPA1, POLD4, RBP1, ROBO1, RRS1, RUFY3, RUNX1, S100A2, SCD, SEMA3C, SERPINE1, SERPINE2, SLC16A1, SLC20A1, SLC7A5, SNAI2,
SOX4, SPHK1, SPOCK1, SRM, SRPX, STK17A, TAX1BP3, TGFBI, TM4SF1, TNC, TSC22D2, TSPAN7, TUBB2A, TUBB6, UBE2E3, UPP1, VCAN, VEGFC, XIST, ZFP36L1, ZMIZ1
